GSE175683 1 V 2 ANGIOTENSIN II MOUSE
Mus musculus, Enrichr library RummaGEO DrugPerturbations 2025

Study: GSE175683
Set type: genes differentially expressed after treatment with a drug or compound
Resource: https://rummageo.com/

Up-regulated or higher (45):
Nucleolin Ephb6 Fgf2 Glrb Lratd1 Fkbp10 Cirbp Cd109 Slc41a3 Qsox1 Slc8a2 Ntng1 Vwc2 Cyb5r3 Hid1 Ppp1r42 Mtmr11 Cttnbp2 Fstl3 B3gnt9 Prune2 Angpt4 Ccn3 Ggt7 Vwce
Sv2a Spata24 Fads3 Tbc1d1 Shisa4 Eno2 Ccdc136 Hip1 Hspb7 H3-3B Atp2a3 Itga5 Nkain2 Myof Arhgef5 Tgm2 Plcd1 Muc20 Epn2 Hoxa2

Down-regulated or lower (13):
- Zfhx4 (zinc finger homeodomain 4)
- Rexo5 (RNA exonuclease 5)
- St8sia5 (ST8 alpha-N-acetyl-neuraminide alpha-2,8-sialyltransferase 5)
- Lcorl (ligand dependent nuclear receptor corepressor-like)
- Pdia6 (protein disulfide isomerase associated 6)
- Klhl2 (kelch-like 2, Mayven)
- Erlin2 (ER lipid raft associated 2)
- Rgs7 (regulator of G protein signaling 7)
- Tbck (TBC1 domain containing kinase)
- Irf4 (interferon regulatory factor 4)
- Plod1 (procollagen-lysine, 2-oxoglutarate 5-dioxygenase 1)
- St3gal6 (ST3 beta-galactoside alpha-2,3-sialyltransferase 6)
- Fcamr (Fc receptor, IgA, IgM, high affinity)
